LJP005 SKBR3 3H-geldanamycin-1.11
Homo sapiens, Enrichr library LINCS L1000 Chem Pert

Set type: genes differentially expressed after treatment with a drug or compound
Resource: https://clue.io/

Up-regulated or higher (63):
- WIPI1 (WD repeat domain, phosphoinositide interacting 1)
- PAPSS2 (3'-phosphoadenosine 5'-phosphosulfate synthase 2)
- AHNAK2 (AHNAK nucleoprotein 2)
- SAT1 (spermidine/spermine N1-acetyltransferase 1)
- FOSL2 (FOS like 2, AP-1 transcription factor subunit)
- ITM2C (integral membrane protein 2C)
- EIF2AK3 (eukaryotic translation initiation factor 2 alpha kinase 3)
- DNAJB2 (DnaJ heat shock protein family (Hsp40) member B2)
- EGFL6 (EGF like domain multiple 6)
- SEL1L (SEL1L adaptor subunit of SYVN1 ubiquitin ligase)
- RHOBTB3 (Rho related BTB domain containing 3)
- CANX (calnexin)
- DNAJB9 (DnaJ heat shock protein family (Hsp40) member B9)
- MAF (MAF bZIP transcription factor)
- SHTN1 (shootin 1)
- PRAME (PRAME nuclear receptor transcriptional regulator)
- HERPUD1 (homocysteine inducible ER protein with ubiquitin like domain 1)
- UGDH (UDP-glucose 6-dehydrogenase)
- ATF3 (activating transcription factor 3)
- GFPT1 (glutamine--fructose-6-phosphate transaminase 1)
- HSPA6 (heat shock protein family A (Hsp70) member 6)
- DCN (decorin)
- EDEM1 (ER degradation enhancing alpha-mannosidase like protein 1)
- HSPH1 (heat shock protein family H (Hsp110) member 1)
- MTUS1 (microtubule associated scaffold protein 1)
- CLIP1 (CAP-Gly domain containing linker protein 1)
- GOLGB1 (golgin B1)
- PLPP3 (phospholipid phosphatase 3)
- AHSA1 (activator of HSP90 ATPase activity 1)
- NEDD9 (neural precursor cell expressed, developmentally down-regulated 9)
- HSPD1 (heat shock protein family D (Hsp60) member 1)
- DDIT3 (DNA damage inducible transcript 3)
- HSPA2 (heat shock protein family A (Hsp70) member 2)
- NDNF (neuron derived neurotrophic factor)
- ALDH6A1 (aldehyde dehydrogenase 6 family member A1)
- EGFR (epidermal growth factor receptor)
- SERINC1 (serine incorporator 1)
- MLEC (malectin)
- UBXN4 (UBX domain protein 4)
- SGK1 (serum/glucocorticoid regulated kinase 1)
- TRA2A (transformer 2 alpha homolog)
- DNAJB1 (DnaJ heat shock protein family (Hsp40) member B1)
- CCDC28A (coiled-coil domain containing 28A)
- IL6ST (interleukin 6 cytokine family signal transducer)
- NDRG1 (N-myc downstream regulated 1)
- JMJD6 (jumonji domain containing 6, arginine demethylase and lysine hydroxylase)
- CCL20 (C-C motif chemokine ligand 20)
- HSPB8 (heat shock protein family B (small) member 8)
- CHORDC1 (cysteine and histidine rich domain containing 1)
- CD99 (CD99 molecule (Xg blood group))
- HSPB1 (heat shock protein family B (small) member 1)
- BAG3 (BAG cochaperone 3)
- CTBS (chitobiase)
- HSPA5 (heat shock protein family A (Hsp70) member 5)
- DST (dystonin)
- SEMA3B (semaphorin 3B)
- HSP90B1 (heat shock protein 90 beta family member 1)
- HLA-DQA1 (major histocompatibility complex, class II, DQ alpha 1)
- CHN1 (chimerin 1)
- DNAJB4 (DnaJ heat shock protein family (Hsp40) member B4)
- SRRM2 (serine/arginine repetitive matrix 2)
- DDIT4 (DNA damage inducible transcript 4)
- HSPA1A (heat shock protein family A (Hsp70) member 1A)

Down-regulated or lower (61):
- ADIRF (adipogenesis regulatory factor)
- ALCAM (activated leukocyte cell adhesion molecule)
- ALDH1A3 (aldehyde dehydrogenase 1 family member A3)
- APOD (apolipoprotein D)
- AREG (amphiregulin)
- CCL2 (C-C motif chemokine ligand 2)
- CDC20 (cell division cycle 20)
- CHRDL1 (chordin like 1)
- CRIP2 (cysteine rich protein 2)
- CXCL10 (C-X-C motif chemokine ligand 10)
- CXCL2 (C-X-C motif chemokine ligand 2)
- DBI (diazepam binding inhibitor, acyl-CoA binding protein)
- EMP1 (epithelial membrane protein 1)
- FABP4 (fatty acid binding protein 4)
- FAR2 (fatty acyl-CoA reductase 2)
- FRZB (frizzled related protein)
- FXYD5 (FXYD domain containing ion transport regulator 5)
- GAL (galanin and GMAP prepropeptide)
- GATA2 (GATA binding protein 2)
- GCH1 (GTP cyclohydrolase 1)
- GLDC (glycine decarboxylase)
- GRIA2 (glutamate ionotropic receptor AMPA type subunit 2)
- HES1 (hes family bHLH transcription factor 1)
- HOXB2 (homeobox B2)
- ID1 (inhibitor of DNA binding 1)
- ID2 (inhibitor of DNA binding 2)
- IDO1 (indoleamine 2,3-dioxygenase 1)
- IER3 (immediate early response 3)
- IGFBP6 (insulin like growth factor binding protein 6)
- JADE2 (jade family PHD finger 2)
- JUNB (JunB proto-oncogene, AP-1 transcription factor subunit)
- KLF10 (KLF transcription factor 10)
- KRT14 (keratin 14)
- KRT17 (keratin 17)
- LMO2 (LIM domain only 2)
- LTF (lactotransferrin)
- MGP (matrix Gla protein)
- MMD (monocyte to macrophage differentiation associated)
- NQO1 (NAD(P)H quinone dehydrogenase 1)
- NRN1 (neuritin 1)
- PLAAT4 (phospholipase A and acyltransferase 4)
- PODXL (podocalyxin like)
- POSTN (periostin)
- PRKAR2B (protein kinase cAMP-dependent type II regulatory subunit beta)
- PRSS2 (serine protease 2)
- PRSS3 (serine protease 3)
- PSMA7 (proteasome 20S subunit alpha 7)
- RBP1 (retinol binding protein 1)
- RGS4 (regulator of G protein signaling 4)
- SCGB2A2 (secretoglobin family 2A member 2)
- SERPINE2 (serpin family E member 2)
- SLC35G2 (solute carrier family 35 member G2)
- SLIRP (SRA stem-loop interacting RNA binding protein)
- SMAD7 (SMAD family member 7)
- SNAP25 (synaptosome associated protein 25)
- SOX9 (SRY-box transcription factor 9)
- SSBP1 (single stranded DNA binding protein 1)
- TFF3 (trefoil factor 3)
- TIPARP (TCDD inducible poly(ADP-ribose) polymerase)
- YTHDF1 (YTH N6-methyladenosine RNA binding protein F1)
- ZFP36L2 (ZFP36 like 2 zinc finger CCCH-type)
